Organism: Homo sapiens
Source: KEA3, L1000FWD kinase drug targets library
Content: genes that change under drugs that target the kinase (L1000)

Genes (443):
RAD51C, BANK1, OXCT1, TOX3, CRABP1, SLC7A11, CAP2, SEMA3C, PGK1, ADA, TFPI, LHFPL2, RNF24, DNAJB9, TRIB3, PMAIP1, HLA-G, TRIM44, ASS1, LDHA, SPRR2B, PTMA, SFRP1, RAB20, TFRC,
MSMO1, DLK1, EDNRA, ELOVL6, CRYAB, ARPP19, DERA, SLC47A1, TXNIP, UGDH, CCT2, ABCE1, UTP14A, CD9, MOAP1, H2BC9, ID1, PRDX2, NDUFS8, ANO10, GAL, DHCR7, KLHL2, KRT6A, KIF20A,
RGS4, CREBL2, UBR5, MST1, E2F2, MLLT11, MFAP5, SLC1A4, TNFSF10, CST1, HBB, ADI1, IKBKB, PRKCB, DHCR24, IFIT1, BMP7, ECM1, CSRP2, H2BC6, MAGEA12, SLC7A5, SPARCL1, EIF4G1, H2BC12L,
HSD17B7, NPDC1, ADM, H2BC12, HSPA13, CTBP2, POLG2, PLEKHB1, TSPAN13, PCK2, COMT, SV2A, PFKP, PLIN2, MMP9, SERPINB5, IGL, PPP1CC, IQGAP1, EIF1AY, MX1, RPS27L, PWP1, NPTX2, NDUFB1,
DACH1, CHIC2, YWHAZ, MMP1, KYNU, CDC25B, NIT2, LAPTM5, SEL1L3, IL1B, NELL2, EXT1, ZFAND6, LYRM1, HOXC6, COBL, CRAT, HLA-F, HLA-C, SORL1, MARCKSL1, CAPRIN1, TENT5A, ARID4B, HERPUD1,
CXCL8, JUN, SYNCRIP, COL3A1, CYP3A5, HAX1, ALCAM, PIH1D1, COXFA4, RAB2A, UCP2, MGP, HNRNPM, TUBA1A, RIOX2, STC2, NAA15, FBN2, FIS1, CCDC85B, SULF1, DCXR, PLAC8, GAMT, KRT16,
MARCKS, COL8A2, LCN2, LPL, LTB, ARMCX1, UCHL1, TAGLN2, VCAN, GAA, GSAP, P3H2, ITGB6, SPON1, CCPG1, EIF5, IRF9, GATA3, FDFT1, DNM1, ENPP4, SPRR1B, FLNB, SON, POLR2I,
AGR2, SOX4, ALOX5, TRIOBP, PTGES, GSTA4, SCG5, IGFBP7, METRN, SET, ANKRD10, TRIM2, EBNA1BP2, CA2, H2BC5, H2BC7, ABAT, GPR37, LAP3, COX7A1, TMEM14B, PIK3C2B, ITM2B, IGFBP2, ANXA3,
TREM1, IGF2BP3, STK24, NIBAN1, TRIM22, FGGY, MOXD1, CAPN3, DDX3Y, CYB5A, GREM1, CCNG2, PSMD10, CDCP1, PGLS, RHCG, FBXO2, ZNF586, LMO3, SLC7A1, HMGCS1, ZFP36L1, HGSNAT, ME1, SMAP1,
AGA, NEFL, RALGDS, SPRY4, TGFBR3, RPS11, DNAJC7, CBS, ALDH2, CETN3, TPD52L1, WARS1, H2AC6, RUBCNL, TMEM176B, TRA2B, SCGB2A2, PLK1, CLIC1, SRD5A1, SNAI2, VSNL1, TSEN2, HCP5, UBE2L6,
EIF4B, PCP4, DUSP6, CLU, ITGA6, SLC16A3, ZSCAN18, SLC35F2, GADD45A, RPL27A, CEBPG, ASNS, TM4SF1, TMSB15A, SLC46A3, ZBTB18, PTP4A3, ITM2A, SCAF11, REG1A, CTSZ, AARS1, RAD51AP1, ANP32A, DYRK2,
PTPRZ1, PPL, NLRP2, CPSF6, ZNF304, COL4A6, PHGDH, RGS10, CENPA, ST3GAL5, SERPINB4, DNMT3B, EREG, GSPT1, COL11A1, PSPC1, CCDC92, SERPINB3, MBP, ATP2B1, CD44, SPRR1A, GPX3, MSRB2, TNPO1,
CCN2, GPM6A, GSTZ1, DDX21, H3C10, WIPI1, TM7SF2, CXCL3, CCNB1, AK4, LIPA, ABCC5, TPX2, SARS1, PODXL, ACSL1, STEAP3, ATP6V1B1, PAPSS2, CAV1, FOXO1, CCNB2, RPL38, TNFRSF21, CBR3,
HEXIM1, PSMB9, SLC39A14, MZT2B, XPNPEP1, ADD3, CALM1, PLIN3, CHAC1, GNG10, INSIG1, HSD17B8, FOLR1, HAUS4, GSS, IDI1, FZD5, MTHFD2, PSRC1, KRCC1, ACAT2, CXCL14, PEG3, STAT1, TRIM37,
TSPYL2, PPARG, CCT6A, S100A4, PSMB8, TMEM164, GYG2, IFITM3, MAP1B, PRAME, KCNQ1, IGFBP6, AGAP1, SLC5A6, BLTP2, TMEM106C, DDIT4, IFIT5, CYCS, BEX4, FABP5, AURKA, H1-2, SLC26A2, SREBF2,
LARP1, FST, S100A2, ZEB1, CFB, SHMT2, RYR1, THBS2, CYP51A1, ETV1, RPS6KA2, DHFR, PSAT1, AMOTL2, TIMP3, GRB7, NUCB2, EPCAM, SGK1, GPR183, CCNE2, TOP1, TRAF5, MAGEA3, PTP4A2,
SCGB1D2, KRT19, ALDH1A1, COL9A2, KPNA2, HMGCR, BUB1, KRT13, FADS2, RAP2A, CHD4, NDUFB7, SERPINB13, EBP, ELOVL5, RRS1, LIAS, FDPS, PPARD, CDH2, AMMECR1, IFI27, SCD, GATM, STAG3,
SMYD2, PAEP, COL4A3, MTDH, RND3, SQSTM1, ITPRID2, BRD2, HLA-B, IFITM1, CDKN1A, SC5D, GSTM3, MAGEA6, KLHDC2, NUPR1, SFN, CD52

Set: CSNK2A1 DEB001 PC3 24H:BRD-K80738081-001-29-4:25
